# SRSF10

Organism: Homo sapiens
Source: CM4AI KOLF21J CRISPRi Gene Perturbation Atlas, Harmonizome

Up-regulated genes (280):
ABCC2, ABCG4, ADAM20, ADAM8, ADAMTSL5, ADAP1, ADAP2, ADIPOQ, AGK, AGT, AKNAD1, AKT1, ALDOB, AMDHD1, APOBEC4, APOL6, ARHGDIA, ARHGEF15, ARMCX6, ASPA, ATP13A4, ATP2B3, ATP4B, BEAN1, BMP2,
BMPR1B, BRDT, BRK1, C11orf86, C17orf100, C19orf38, C1QTNF9, C2orf66, C2orf80, C7orf33, CABS1, CAMK1G, CBY2, CCDC177, CCDC190, CD53, CD79A, CDH22, CDH5, CEBPE, CERKL, CFAP47, CFAP73, CFAP97, CHEK1,
CHRM1, CHRNA5, CLDN5, CLEC18B, CLNK, CLRN1, CNPPD1, CPLX4, CPSF4L, CREB3L3, CRYBB3, CRYGB, CRYGN, CSF3R, CXCL14, CXCR6, CYP27C1, CYP2A6, CYP2F1, CYP4B1, CYP4X1, DCAF12L1, DEFB134, DNAH8, DNAI7,
DOK7, DPPA3, DRD1, DUOXA1, EBLN1, EIF4E1B, ELF4, ELFN2, EMILIN1, ERMN, ETV3L, FAM107B, FAM153A, FGF16, FGF6, FKBP1C, FMO1, FOLR1, FOLR2, FRG2C, FSHR, FSTL1, FZD1, FZD7, GABRG3,
GADD45B, GALR1, GAPDHS, GBA3, GCSAM, GDF7, GH1, GLOD5, GLYAT, GMNC, GPR26, GPR37L1, GPRC6A, GREM1, GSKIP, H2BW2, HID1, HSPA6, HTR6, HTRA1, IER3, IFITM10, IGSF10, IL2RB, IRF4,
ITGB2, ITGB3, KCNA7, KCND3, KCNJ8, KCNJ9, KCNRG, KCNS1, KLHL34, KLK4, KRT18, L3MBTL2, LAIR1, LAX1, LBX2, LIPH, LMX1A, LOC112694756, LRRC24, LRRC74B, LY6L, MAGEB17, MAGIX, MAJIN, MAP3K21,
MCC, MED10, MIA, MRLN, MRPS7, MTMR11, MYEOV, NAT2, NCR1, NECTIN4, NEU3, NIFK, NOTUM, NPM3, NPPC, NUDT2, NUPR1, NXF2B, NYX, OC90, ODAPH, OLAH, OLIG3, OPA3, OR13A1,
OR13G1, OR2B6, OR4D1, OR52E4, OTUD4, P2RY11, PABPC1L2B, PAIP1, PARP3, PBOV1, PCDHGA7, PDCL2, PDYN, PHF1, PIPOX, PLA2G10, PLAAT4, PLB1, PLCXD3, PLEKHB2, PLEKHJ1, PLVAP, POU6F2, PPM1E, PPP1R14D,
PRAP1, PROP1, PRSS54, PSKH1, PSMD13, PSORS1C1, PTGDR, PTPN20, RAD51AP1, RAPGEFL1, RARG, RASL11A, RCN1, RFXANK, RGS3, RGS9BP, RMND5B, RPH3A, RRP15, RTL5, SACS, SCN2B, SCN3B, SCT, SDC3,
SDF2L1, SDSL, SEC14L3, SERPINI2, SGPP2, SHISA8, SIGLEC1, SIM1, SLC11A1, SLC30A1, SLC39A5, SLC7A9, SNPH, SNW1, SQOR, STAM2, STK32C, STRIT1, SULT6B1, SUN3, SYBU, SYNCRIP, TBC1D28, TBC1D5, TCEAL8,
TINCR, TLDC2, TMED2, TMEM170A, TMEM184A, TMEM33, TNFRSF10C, TP53INP2, TRPM8, TUBA1C, TUBB1, TYR, UBE2U, UCP3, UPB1, URI1, VCX3B, VWA3A, WBP11, WNT8B, WTAP, ZAN, ZBTB46, ZBTB7A, ZCCHC12,
ZNF148, ZNF496, ZNF589, ZNF66, ZNF837
